# BRD-K01436366_XMD-1150_MCF10A_24_h_3.33_um

Organism: Homo sapiens
Source: Harmonizome dataset LINCS L1000 CMAP Signatures of Differentially Expressed Genes for Small Molecules
Set type: small molecule perturbation
Association: gene-small molecule associations by differential expression of gene following small molecule perturbation
Measurement: gene expression by L1000 assay

Increased expression (103):
- 1060P11.3
- ALDH2 (aldehyde dehydrogenase 2 family member)
- AMIGO2 (adhesion molecule with Ig like domain 2)
- ARMCX2 (armadillo repeat containing X-linked 2)
- ATP1B1 (ATPase Na+/K+ transporting subunit beta 1)
- BAMBI (BMP and activin membrane bound inhibitor)
- BEX1 (brain expressed X-linked 1)
- BNIP3L (BCL2 interacting protein 3 like)
- BST2 (bone marrow stromal cell antigen 2)
- CAPG (capping actin protein, gelsolin like)
- CCNG2 (cyclin G2)
- CD55 (CD55 molecule (Cromer blood group))
- CD9 (CD9 molecule)
- CDR2L (cerebellar degeneration related protein 2 like)
- CEMIP2 (cell migration inducing hyaluronidase 2)
- COL4A5 (collagen type IV alpha 5 chain)
- CREB1 (cAMP responsive element binding protein 1)
- CTSB (cathepsin B)
- CXADR (CXADR cell adhesion molecule)
- DDX3Y (DEAD-box helicase 3 Y-linked)
- DPYSL2 (dihydropyrimidinase like 2)
- DSP (desmoplakin)
- DUSP4 (dual specificity phosphatase 4)
- DUSP6 (dual specificity phosphatase 6)
- EEF1A2 (eukaryotic translation elongation factor 1 alpha 2)
- EFNA1 (ephrin A1)
- EFNB2 (ephrin B2)
- EIF1AY (eukaryotic translation initiation factor 1A Y-linked)
- ELOVL5 (ELOVL fatty acid elongase 5)
- ENAH (ENAH actin regulator)
- EZR (ezrin)
- FABP4 (fatty acid binding protein 4)
- FADS1 (fatty acid desaturase 1)
- FAM50A (family with sequence similarity 50 member A)
- FHL1 (four and a half LIM domains 1)
- FOLR1 (folate receptor alpha)
- FOSB (FosB proto-oncogene, AP-1 transcription factor subunit)
- FOXF1 (forkhead box F1)
- G6PD (glucose-6-phosphate dehydrogenase)
- GDI1 (GDP dissociation inhibitor 1)
- GLRX (glutaredoxin)
- GPRC5A (G protein-coupled receptor class C group 5 member A)
- GPX1 (glutathione peroxidase 1)
- GSN (gelsolin)
- GSTM3 (glutathione S-transferase mu 3)
- H1-2 (H1.2 linker histone, cluster member)
- HLA-DQA1 (major histocompatibility complex, class II, DQ alpha 1)
- HLA-E (major histocompatibility complex, class I, E)
- ID1 (inhibitor of DNA binding 1)
- IDH1 (isocitrate dehydrogenase (NADP(+)) 1)
- IFI6 (interferon alpha inducible protein 6)
- ITGA3 (integrin subunit alpha 3)
- KIF2C (kinesin family member 2C)
- KTN1 (kinectin 1)
- LAMP2 (lysosome associated membrane protein 2)
- LDOC1 (LDOC1 regulator of NFKB signaling)
- LXN (latexin)
- LYPD1 (LY6/PLAUR domain containing 1)
- MSLN (mesothelin)
- MTMR11 (myotubularin related protein 11)
- MVP (major vault protein)
- MYO6 (myosin VI)
- NDRG1 (N-myc downstream regulated 1)
- NR4A2 (nuclear receptor subfamily 4 group A member 2)
- NR4A3 (nuclear receptor subfamily 4 group A member 3)
- OSBPL10 (oxysterol binding protein like 10)
- P4HA2 (prolyl 4-hydroxylase subunit alpha 2)
- PALLD (palladin, cytoskeletal associated protein)
- PBX1 (PBX homeobox 1)
- PBXIP1 (PBX homeobox interacting protein 1)
- PEG10 (paternally expressed 10)
- PFKM (phosphofructokinase, muscle)
- PIP5K1B (phosphatidylinositol-4-phosphate 5-kinase type 1 beta)
- PLA2G15 (phospholipase A2 group XV)
- PRAF2 (PRA1 domain family member 2)
- PRDX1 (peroxiredoxin 1)
- PRKAR2B (protein kinase cAMP-dependent type II regulatory subunit beta)
- PXDN (peroxidasin)
- RAB5B (RAB5B, member RAS oncogene family)
- RABAC1 (Rab acceptor 1)
- RARRES1 (retinoic acid receptor responder 1)
- RASSF2 (Ras association domain family member 2)
- RGS16 (regulator of G protein signaling 16)
- ROGDI (rogdi atypical leucine zipper)
- RPS4Y1 (ribosomal protein S4 Y-linked 1)
- RTN3 (reticulon 3)
- S100A4 (S100 calcium binding protein A4)
- SC5D (sterol-C5-desaturase)
- SCPEP1 (serine carboxypeptidase 1)
- SH3BGRL (SH3 domain binding glutamate rich protein like)
- SIK1 (salt inducible kinase 1)
- SLC2A1 (solute carrier family 2 member 1)
- SRGN (serglycin)
- SSR4 (signal sequence receptor subunit 4)
- STXBP1 (syntaxin binding protein 1)
- TGFBR2 (transforming growth factor beta receptor 2)
- TM7SF2 (transmembrane 7 superfamily member 2)
- TUBA1A (tubulin alpha 1a)
- USP9X (ubiquitin specific peptidase 9 X-linked)
- VAT1 (vesicle amine transport 1)
- YPEL5 (yippee like 5)
- ZFP36 (ZFP36 zinc finger CCCH-type)
- ZNF185 (zinc finger protein 185 with LIM domain)

Decreased expression (101):
- ANP32B (acidic nuclear phosphoprotein 32 family member B)
- ANP32E (acidic nuclear phosphoprotein 32 family member E)
- ANPEP (alanyl aminopeptidase, membrane)
- ANXA1 (annexin A1)
- APOBEC3B (apolipoprotein B mRNA editing enzyme catalytic subunit 3B)
- APOE (apolipoprotein E)
- AQP3 (aquaporin 3 (Gill blood group))
- ASPM (assembly factor for spindle microtubules)
- AURKA (aurora kinase A)
- BDH1 (3-hydroxybutyrate dehydrogenase 1)
- BIRC5 (baculoviral IAP repeat containing 5)
- BLMH (bleomycin hydrolase)
- BTG3 (BTG anti-proliferation factor 3)
- BUB1 (BUB1 mitotic checkpoint serine/threonine kinase)
- CCNA2 (cyclin A2)
- CCND2 (cyclin D2)
- CDC25A (cell division cycle 25A)
- CDCA3 (cell division cycle associated 3)
- CDK1 (cyclin dependent kinase 1)
- CDK4 (cyclin dependent kinase 4)
- CENPA (centromere protein A)
- CEP15 (centrosomal protein 15)
- CEP55 (centrosomal protein 55)
- CXCL1 (C-X-C motif chemokine ligand 1)
- CXCL14 (C-X-C motif chemokine ligand 14)
- CXCL3 (C-X-C motif chemokine ligand 3)
- CXCL5 (C-X-C motif chemokine ligand 5)
- CXCL8 (C-X-C motif chemokine ligand 8)
- CYP1B1 (cytochrome P450 family 1 subfamily B member 1)
- DBF4 (DBF4-CDC7 kinase regulatory subunit)
- DEPDC1 (DEP domain containing 1)
- DLGAP5 (DLG associated protein 5)
- DMD (dystrophin)
- DTL (denticleless E3 ubiquitin protein ligase adapter)
- FAS (Fas cell surface death receptor)
- FEN1 (flap structure-specific endonuclease 1)
- FGF13 (fibroblast growth factor 13)
- FOXM1 (forkhead box M1)
- GALNT12 (polypeptide N-acetylgalactosaminyltransferase 12)
- GBP1 (guanylate binding protein 1)
- GGCT (gamma-glutamylcyclotransferase)
- GLUL (glutamate-ammonia ligase)
- GNPDA1 (glucosamine-6-phosphate deaminase 1)
- GTSE1 (G2 and S-phase expressed 1)
- HMGB2 (high mobility group box 2)
- HMGB3 (high mobility group box 3)
- HMMR (hyaluronan mediated motility receptor)
- HOXC6 (homeobox C6)
- IARS1 (isoleucyl-tRNA synthetase 1)
- IFI44 (interferon induced protein 44)
- IFRD2 (interferon related developmental regulator 2)
- KCNJ15 (potassium inwardly rectifying channel subfamily J member 15)
- KIF14 (kinesin family member 14)
- KIF20A (kinesin family member 20A)
- KIF4A (kinesin family member 4A)
- LMNB1 (lamin B1)
- LSM5 (LSM5 homolog, U6 small nuclear RNA and mRNA degradation associated)
- MAD2L1 (mitotic arrest deficient 2 like 1)
- MAFB (MAF bZIP transcription factor B)
- MAPK13 (mitogen-activated protein kinase 13)
- MCAM (melanoma cell adhesion molecule)
- MCM10 (minichromosome maintenance 10 replication initiation factor)
- MMP9 (matrix metallopeptidase 9)
- MYBL2 (MYB proto-oncogene like 2)
- NCAPG (non-SMC condensin I complex subunit G)
- NDC80 (NDC80 kinetochore complex component)
- NEK2 (NIMA related kinase 2)
- NETO2 (neuropilin and tolloid like 2)
- NIBAN1 (niban apoptosis regulator 1)
- OIP5 (Opa interacting protein 5)
- PARP2 (poly(ADP-ribose) polymerase 2)
- PBK (PDZ binding kinase)
- PCOLCE (procollagen C-endopeptidase enhancer)
- PIK3R1 (phosphoinositide-3-kinase regulatory subunit 1)
- PLK1 (polo like kinase 1)
- POLR3G (RNA polymerase III subunit G)
- POSTN (periostin)
- PSMB8 (proteasome 20S subunit beta 8)
- RAD51C (RAD51 paralog C)
- RFC3 (replication factor C subunit 3)
- SERPINA1 (serpin family A member 1)
- SHCBP1 (SHC binding and spindle associated 1)
- SKP2 (S-phase kinase associated protein 2)
- SLC1A3 (solute carrier family 1 member 3)
- SLC25A13 (solute carrier family 25 member 13)
- SLC39A8 (solute carrier family 39 member 8)
- SNAI2 (snail family transcriptional repressor 2)
- SPATS2L (spermatogenesis associated serine rich 2 like)
- SPC25 (SPC25 component of NDC80 kinetochore complex)
- SPRY2 (sprouty RTK signaling antagonist 2)
- SUV39H1 (SUV39H1 histone lysine methyltransferase)
- TDO2 (tryptophan 2,3-dioxygenase)
- TEX30 (testis expressed 30)
- TFAM (transcription factor A, mitochondrial)
- TNC (tenascin C)
- TPX2 (TPX2 microtubule nucleation factor)
- TRIP13 (thyroid hormone receptor interactor 13)
- TSPAN4 (tetraspanin 4)
- TWIST1 (twist family bHLH transcription factor 1)
- UBE2C (ubiquitin conjugating enzyme E2 C)
- ZNF22 (zinc finger protein 22)
